Organism: Homo sapiens
Source: Harmonizome dataset CMAP Signatures of Differentially Expressed Genes for Small Molecules
Set type: small molecule perturbation
Association: gene-small molecule associations by differential expression of gene following small molecule perturbation
Measurement: gene expression by microarray

Increased expression (96):
ZBTB43 CRYBB2P1 LEPR GUSBP3 ARFGEF2 F3 MAP4 SLC19A1 USF2 SPTLC2 DZANK1 ZNF468 SOX4 RP2 BRF2 DHX34 STAM2 VAC14 WFDC2 PARG IFT27 COPS7B KLF9 LRFN4 ADGRE5
CNGB3 NEK11 NEDD4L DCAF15 TFDP2 TMEM63A VAX2 PDS5B RNF122 RPL13P5 CELSR1 MLF1 NFRKB PLCH1 OAS2 ATAD5 ECE1 ERAP1 ELSPBP1 CXCL8 RBFOX1 SPIDR MTHFR GANAB MCM3AP
CYP1B1 NDRG2 PYCR3 PDGFA SAPCD1 SYNGR1 SPTBN1 NEK1 NRGN BTD OSMR GAMT RIN1 CLCF1 ST3GAL5 TRAV8-3 KDM5A ZNF862 AP2A2 BIRC7 ADAM22 C19orf73 RFX7 ENTPD1 GAS7
PMAIP1 CACNB3 CUL4B SUGP1 TRIM62 MTCL2 ADAM7 RNF39 PRMT2 ATM LPP IGHA1 FKBP8 LMBR1L GJB3 BCL11B IRF6 SEMA3B MED1 MMP15 CYP17A1

Decreased expression (97):
- AKAP12 (A-kinase anchoring protein 12)
- ANKRD36 (ankyrin repeat domain 36)
- ANXA2P3 (annexin A2 pseudogene 3)
- ARHGAP45 (Rho GTPase activating protein 45)
- BAX (BCL2 associated X, apoptosis regulator)
- BTF3P11 (basic transcription factor 3 pseudogene 11)
- C21orf91 (chromosome 21 open reading frame 91)
- CCDC186 (coiled-coil domain containing 186)
- CD302 (CD302 molecule)
- CDKL3 (cyclin dependent kinase like 3)
- CEP131 (centrosomal protein 131)
- CHST12 (carbohydrate sulfotransferase 12)
- CUL9 (cullin 9)
- DDX54 (DEAD-box helicase 54)
- DLEU2 (deleted in lymphocytic leukemia 2)
- DSPP (dentin sialophosphoprotein)
- DYNC2H1 (dynein cytoplasmic 2 heavy chain 1)
- EFNA3 (ephrin A3)
- ERCC5 (ERCC excision repair 5, endonuclease)
- EVPL (envoplakin)
- FAM114A2 (family with sequence similarity 114 member A2)
- FCHO1 (FCH and mu domain containing endocytic adaptor 1)
- FKBP10 (FKBP prolyl isomerase 10)
- FLT4 (fms related receptor tyrosine kinase 4)
- FSTL3 (follistatin like 3)
- GALNT14 (polypeptide N-acetylgalactosaminyltransferase 14)
- GAN (gigaxonin)
- GFPT2 (glutamine--fructose-6-phosphate transaminase 2)
- GPR19 (G protein-coupled receptor 19)
- H2BC4 (H2B clustered histone 4)
- HOXC10 (homeobox C10)
- HSD17B1 (hydroxysteroid 17-beta dehydrogenase 1)
- INO80D (INO80 complex subunit D)
- KCNMB3 (potassium calcium-activated channel subfamily M regulatory beta subunit 3)
- KCTD20 (potassium channel tetramerization domain containing 20)
- KIZ (kizuna centrosomal protein)
- KLHL21 (kelch like family member 21)
- LDAF1 (lipid droplet assembly factor 1)
- LGALS3BP (galectin 3 binding protein)
- LOC730101 (uncharacterized LOC730101)
- LRP5L (LDL receptor related protein 5 like (pseudogene))
- LRP6 (LDL receptor related protein 6)
- LZTR1 (leucine zipper like post translational regulator 1)
- MAMLD1 (mastermind like domain containing 1)
- MBNL3 (muscleblind like splicing regulator 3)
- MICALL2 (MICAL like 2)
- MRPL44 (mitochondrial ribosomal protein L44)
- MTMR12 (myotubularin related protein 12)
- MUM1
- MYO1E (myosin IE)
- NR1D2 (nuclear receptor subfamily 1 group D member 2)
- NT5C (5', 3'-nucleotidase, cytosolic)
- ONECUT2 (one cut homeobox 2)
- PARD6A (par-6 family cell polarity regulator alpha)
- PEX26 (peroxisomal biogenesis factor 26)
- PIGL (phosphatidylinositol glycan anchor biosynthesis class L)
- PILRB (paired immunoglobin like type 2 receptor beta)
- PLD2 (phospholipase D2)
- RAB33B (RAB33B, member RAS oncogene family)
- RAB3IL1 (RAB3A interacting protein like 1)
- RAD54L2 (RAD54 like 2)
- RCOR3 (REST corepressor 3)
- RHPN1-AS1 (RHPN1 antisense RNA 1)
- RNF19A (ring finger protein 19A, RBR E3 ubiquitin protein ligase)
- RSPH14 (radial spoke head 14 homolog)
- S100A4 (S100 calcium binding protein A4)
- SIRAL2 (SIR2 antiphage like 2)
- SKA1 (spindle and kinetochore associated complex subunit 1)
- SKIC2 (SKI2 subunit of superkiller complex)
- SLC26A6 (solute carrier family 26 member 6)
- SLC46A3 (solute carrier family 46 member 3)
- SLC68A1 (solute carrier family 68 member 1)
- SOX12 (SRY-box transcription factor 12)
- SOX3 (SRY-box transcription factor 3)
- SUN2 (Sad1 and UNC84 domain containing 2)
- TAF5L (TATA-box binding protein associated factor 5 like)
- TEAD3 (TEA domain transcription factor 3)
- THBS3 (thrombospondin 3)
- TMC7 (transmembrane channel like 7)
- TMEM184B (transmembrane protein 184B)
- TRAF2 (TNF receptor associated factor 2)
- TRAPPC13 (trafficking protein particle complex subunit 13)
- TRMT2A (tRNA methyltransferase 2A)
- TSPAN15 (tetraspanin 15)
- TSPAN5 (tetraspanin 5)
- TUBA3D (tubulin alpha 3d)
- TUT1 (terminal uridylyl transferase 1, U6 snRNA-specific)
- UPK3B (uroplakin 3B)
- ZC3H12A (zinc finger CCCH-type containing 12A)
- ZDHHC18 (zDHHC palmitoyltransferase 18)
- ZFP69B (ZFP69 zinc finger protein B)
- ZFTA (zinc finger translocation associated)
- ZNF205 (zinc finger protein 205)
- ZNF573 (zinc finger protein 573)
- ZNF574 (zinc finger protein 574)
- ZNF586 (zinc finger protein 586)
- ZNHIT2 (zinc finger HIT-type containing 2)

Gene set: tetracycline-6233
